Dhori Virus_12Hour_20090954_GSE17400
Homo sapiens, Harmonizome dataset GEO Signatures of Differentially Expressed Genes for Viral Infections

Study: GSE17400
Link: http://www.ncbi.nlm.nih.gov/geo/query/acc.cgi?acc=GSE17400
Set type: virus perturbation
Association: gene-virus associations by differential expression of gene following viral infection
Measurement: gene expression by microarray

Increased expression (300):
NPM1, LOC100131510, MPV17, PIK3CB, CDC42SE2, GLUL, ZNF77, B4GALT6, NUDT21, AZIN1, SNW1, RAB2B, AKTIP, PPP2R5C, RPL19, RPL4, EMC9, ATF4, ERG28, PSMD10, TRIOBP, CS, YWHAZ, MRPS21, SLC38A2,
HNF1A, PHACTR3, SH3BGRL2, HNRNPC, IFT52, MYLK2, CORO1B, ARMCX6, AMD1, AP3S1, POP5, GPD1L, NUP88, LGALS8, LTAP1, COPS5, STX7, DANCR, OCRL, ITFG1, DVL2, GHITM, AZI2, ACOT13, PFN2,
RPL22L1, PPP6C, CCL25, UCK2, MYADM, UBE4B, KDM8, KDM2B, SH3GLB1, DGKQ, YBX1, ATP6V0B, DLX2, AGPS, RAN, TYRP1, DYNLL1, NDUFA8, ZNF780A, GPBP1, SNRPD1, SLC39A9, RTN3, DNAJA1, AGPAT1,
DNAJC15, LY9, JPT2, RBMS2, SPAG7, RAB1A, STK4-DT, POLR2K, SAAL1, ZBTB45, MIR9-2HG, DTNBP1, RNF41, NUDT16L2P, CNEP1R1, AGTPBP1, PTPN11, SEC23A, CITED2, MRPL4, PLEK2, RPN1, MRPS22, TYW1, FTSJ1,
RPL35P8, HAVCR1P1, RAD9A, CFL1, IDI2-AS1, FNBP1L, HSPB3, NDST2, CANX, SPCS1, TCTA, HSPA8, BZW1, YPEL5, ADH7, SLC20A2, TARP, GLRX5, ARL8B, LINC00667, PROM1, STARD3NL, GPC5, APOL1, SGMS2,
YAP1, ADO, MBD2, CARS1, DMKN, HSPH1, MAT2B, MIB2, MFAP3, R3HDM2, GRSF1, PSMD4, POLR1F, MTMR11, SRP14, HMGN1, RRAGA, LOC100240734, RTL8C, TSPAN3, FPGS, CUTA, LOC100996579, DIO1, TM9SF2,
NTHL1, BANF1, GPX1, SNRPA, BAALC, TIMM8B, KRT10-AS1, SRSF1, CDKN2A, IL2RB, NSMCE2, NMI, SLC17A5, ADH5, LYRM1, IMP4, MRPL37, EPC1, UQCRC1, LCP1, XPOT, MRPL30, TTLL1, DDX41, HGSNAT,
UBLCP1, ELK1, RAB11A, SLC35A3, PDZRN3, IKZF5, NCOA5, KRTAP8-1, PARK7, IST1, SLC38A1, TIMM23, CRYZ, CAAP1, SIRT5, PDZD11, CYP4V2, DKK1, LCN15, CHCHD7, HADH, FYTTD1, L3MBTL4, RPL10A, MOCS2,
VPS35L, PRLHR, UBE2V2, CYSTM1, MCRS1, MLLT1, SERINC1, TAB2, OTOR, SCP2, GOLGA7, PJA1, GABARAPL2, ANXA7, GPHRA, PIP4K2C, HMGB3P30, TCP1, PHTF1, TTPAL, NGRN, YIPF6, RGS1, WBP2, NAPA,
PCDHB3, ABCE1, ELMO3, HIBADH, RBBP8, HYAL3, MRPS6, MPDU1, LSM1, CHST3, KPLCE, TNKS, CXADR, DNAJC19, SRI, VIRMA, CSNK2B, NMD3, CFB, TIMM17A, DNAJC10, CPB1, ARFGEF1, ARL14EP, ACTR10,
MTCH2, LOC339260, HSBP1, KCTD21, ADD2, NARS1, MAPRE1, RPL7A, RBCK1, TAS2R38, PPP2R5E, SIRT3, CROT, MARCHF7, VAMP8, NPC2, DNAJC13, SEPTIN10, WFDC12, CCT7, SUCLA2, BIN1, COG1, RAB1B, APEX1,
TLK1, LOC219688, UBA6, SYN2, DSTN, LAMP5, ATF6, NME2, TMEM131L, CCER1, DEF6, PSMF1, PPIC, CDC26, SDF2, RAB2A, TOMM70, RPS4X, UXS1, NET1, MCAT, BLOC1S6, PTGES3, RRAS2, PHB2

Decreased expression (300):
NRG1, AGXT, CRY2, EPOR, CAMSAP2, NR1I2, LINC00662, CLSPN, OSGEPL1, CEP85L, N4BP2L1, PLXNB1, GATAD2B, SMC1A, TCL1A, FLJ11710, IFNA1, FAM161A, ARL10, FZD4, RBM41, SH3RF1, TSPYL2, SP100, LOC100505718,
ARID4B, SRPK2, APBB1, NPC1L1, DUT, NT5DC1, SDAD1, POLR1HASP, TEPSIN, NDUFS1, INHBA-AS1, KLK4, ALKBH6, AKAP13, MS4A6A, NFIB, KRAS, BBX, MUC3B, SON, SMAD9, LENG9, VPS50, CCDC33, CLEC3B,
ODR4, RFX5, ERVH48-1, MAPDA, NOTCH3, RPF2, C8orf58, QSER1, PPP2R2C, IL33R, MAPK12, FAM9C, NAPEPLD, TREML2, RASEF, LTN1, GET4, PRR14, TP53I11, SLC22A25, MGC16275, IKZF3, SAT1, GIGYF1, SIGLECL1,
LRRC58, SULT2A1, PHLDB1, GRID2, ERC1, PPP6R2, LOC100132741, HBE1, SESTD1, MPHOSPH10, PARP10, BRD10, GARIN5B, CLK2, HMGB1, CX3CL1, MCF2L, RREB1, KCNN2, ENTR1, ZFPM1, RPS8, CEP290, OSBP2, TOP3A,
RFX1, HAP1, PPP4R1L, MTCL3, SMCHD1, NCAPH2, ZNF318, PATJ, ZMIZ1, LOC100130872, CCDC9, LINC00460, NAALADL1, ICAM4, NFASC, RPL39, NKX6-3, GUCY1A1, CRTC1, MRE11, CETN3, RALGDS, H1-5, NDUFV3, RECQL,
PPP2R1B, COL6A2, SMC3, CP, KAT2A, DNAH12, SYNPO2, RBM12B, KLHL14, THAP6, LOC643085, NENF, PDZRN4, OXR1, MOB3A, TMEM94, ATG4D, EDN3, HMGB2, A2ML1, CXCL5, UROC1, CSF1, BRSK1, WWTR1,
NADSYN1, MZF1, SCD5, SERPINB1, RPL41, HDGFL3, EVX1, TCAF1, SRGAP2, PRR14L, RAB36, RAB3GAP1, RIF1, POLH, HGD, LOC100289098, ERGIC2, CDK13, PIK3R5, DUX1, PDK3, RBM25, TMEM63A, SLFNL1, CSMD2,
PRPF40A, TSR1, TENT4B, SH3RF3-AS1, RASD1, RUNDC3A, ATP2A3, DYRK1A, MT1E, PKDCC, LZIC, KRTAP2-1, PRR12, ADAT1, CYP2A6, TACC1, DIAPH3, USF1, CADPS, ZNF609, SETD6, KATNBL1, DYNC1H1, AIPL1, SSX4,
SECISBP2, SPIN2B, ADAMTS9, SF3B1, LZTS2, METTL25, MYPN, PRRC2B, CCDC174, NEU3, ADCY10P1, PI16, SMAD5, OLFM3, UFL1, HPF1, CDC7, SCFD1, KRT35, SLC25A36, BMP1, ANKRD13D, SPSB3, SDS, LIMK1,
EGFL6, NEMF, PHKA2, PRDM6, DGCR7, H1-7, TBL1XR1, H4C11, SLC52A3, OXTR, ADPRH, PLD4, TTC32, MAST3, FGF12, ZNF567, ZNF7, MIA2, NLGN3, MS4A4A, DYRK3, FOXP2, CCDC87, LARGE2, CHST5,
CDKN1C, AKIRIN1, EHMT1, CKAP4, POLM, TNFSF10, NIPBL, CEP350, RFTN1, PMCHL1, B2M, SPOUT1, LATS2, PHF20, LOC100130950, SLC35G1, PRR11, DKFZP547J222, PNLDC1, INO80D, LINC00309, EIF5B, CMIP, PBXIP1, DNAJB14,
FAM204A, MEGF8, CACNG1, COL11A1, ATRX, FUT9, ETV7, ERAP2, PCCA, RERE, CCDC59, ABCG1, SCML2, MEG3, RANBP3, IKZF4, SLC40A1, LINC00467, SERTAD4, PCYOX1, FLJ13773, CADM1, IGF1R, TAAR5, SLC28A3
